Organism: Homo sapiens
Source: Enrichr library LINCS L1000 Chem Pert
Set type: genes differentially expressed after treatment with a drug or compound
Resource: https://clue.io/

Up-regulated or higher (188):
N4BP2L2, TFPI2, ADM, BASP1, IST1, HMGCL, FOXO4, ZBTB16, KRAS, CCN5, P4HTM, PRPF40A, WNK1, NEFL, PADI2, LOC220594, SLC1A1, YTHDC1, RRAGC, SLC7A7, PPM1D, TGFBR3, JUP, HMOX1, GOLGA8H,
MAFB, DST, CLEC2B, TNKS, NIPBL, GLUL, PER3, CD163, DNAJB2, AKR1C1, NR3C1, PNRC1, JMJD1C, ZBTB20, TXNRD1, FCGR1BP, N4BP2L1, BCAS3, ITGB4, SQSTM1, ST18, GATA3, CHIC2, SIRT1, CHD9,
ZC3H11A, CEP350, PAN2, PROM1, CCNG2, APPBP2, BNIP3L, CDKN1B, NCOA2, ABCC3, CFD, PLXNB2, YPEL5, AKR1C2, AKR1C3, DSP, BTG1, RB1CC1, KIF2C, ZNF451, TXNIP, SNHG32, IFRD1, RLF, FZD7,
TOB1, PHIP, CSNK1D, GPM6B, MMP7, NPC1, ATF3, ARID4A, VPS13B, F13A1, CREBBP, MAP1LC3B, FBXL12, IRF9, PIK3IP1, FOXN3, OGA, RBKS, AKAP13, BAZ2B, UBXN7, TFPI, CTDSP2, RASGRP1, KLHL24,
PLCB1, ARIH1, PHF20, CDKN1A, HBP1, PDGFC, UPF3B, EFNA1, TFAP2A, GPX3, ERBB4, H2BC12, CTH, IER5, DDB2, NFAT5, TRIM29, DMD, FOXO3, MXI1, SYNE2, TUT7, OSR2, KHDRBS1, KLF10,
MEF2A, NR1D2, PJA2, MYLK, SMAD3, ALDH6A1, TSC22D3, LGALS3, UBR4, GABARAPL1, CBLB, ABCA1, KDM5B, ACKR3, ARID4B, TYROBP, MARCHF7, GAA, IRS2, PPP1R15A, RDX, H2BC5, PPL, PLPP3, MYO6,
KYNU, EGFR, PCM1, RIOK3, GADD45A, RNMT, CYP1A1, BRD2, ATP9A, PSPC1, CLK4, DDIT3, ZMYM2, ABHD4, GSE1, ZNF292, RCOR3, KAT6B, NOTCH2NLA, NBR1, DIAPH2, MED13, CCDC93, PHLPP1, STAG2,
KRT17, CES1, RPS27L, SLC30A1, GPX4, FAM13B, SERPINA1, GADD45B, H2AC6, ZNF91, MED13L, KLHL21, GOLGB1

Down-regulated or lower (133):
TMEM243 CDC25A GINS1 TMEM14A PDCD2 LEF1 ZDHHC6 FXYD5 NME4 RRS1 TMX1 NPM1 ENPP2 S100A10 DCTPP1 DIMT1 POLR1G MTHFD2 POLE2 STEAP1 PFAS CACYBP NAP1L1 MCM7 CALD1
SERPINE2 PUM3 TSPAN3 AEBP1 IFITM3 FABP5 TMEM109 TUBB GPD1L SKP2 EIF4EBP1 PNP GOLM1 GLIPR1 CXCL1 CD44 FKBP14 LDHB PUS7 FEN1 RUVBL1 RAC2 SKIC8 PHLDA2 CEACAM1
PHGDH RANBP1 COL3A1 HSPE1 VIM FKBP11 DTL HSPA8 MRTO4 MSMB SRM MCAM NOP56 CCL20 CTPS1 PCOLCE2 RRM2 THBS1 HSPD1 IL1B POSTN AMD1 TPD52 ITGA4 C1QBP
SLIT2 ITGA6 HSPA1A GINS2 POP5 MCM4 PA2G4 ELOVL6 TFDP1 CKAP4 NET1 OAT DIPK1A TRIP13 PYCR1 ELP1 SPARC FAM20B PPA1 RGS1 MCM10 MCM6 MCM3 RGS4 NETO2
WDR77 HNRNPAB NOLC1 MX1 PHLDA1 CXCL8 MAT2A SORD TPM4 ABCE1 CD74 MYCBP DKC1 DNAJA1 IGFBP7 AK2 GBP1 LAPTM4B NME1 ADRB2 EIF1AX DHFR PSME3 CNDP2 ANXA3
CDC6 BDH1 TFRC MYBL2 PAICS PSPH ACTN1 EREG

Set: LJP006 MCF10A 24H-QL-X-138-10
